Organism: Homo sapiens
Source: Enrichr library LINCS L1000 Chem Pert
Set type: genes differentially expressed after treatment with a drug or compound
Resource: https://clue.io/

Up-regulated or higher (78):
SLC38A7 ADCK2 PLVAP NPY4R ITIH3 RFX1 ARHGAP33 DEFB1 ZFAND5 IL16 SPINK2 DNAH9 NPRL3 ERC2 ATP8B2 PODXL NRXN2 RHOV KCNF1 SRC INHBE AXIN1 PLS3 DTNA SLC30A10
PLSCR2 NCKAP1 BNC2 IQGAP1 SERPINB3 PLP1 CROCCP3 PLXNB1 RPL23AP7 COL4A4 CD24 BBS4 HTR3A PTMA POP5 PRDM2 PPIA GAS2 DLD WASHC3 ALDH6A1 PLXNB2 SLC38A6 SQLE KHDRBS3
HAVCR1 GCAT GNL3L SPPL2B HBB CUL9 CACNA1G LAPTM5 RNASEH2A HSP90B1 PRY PRX KHSRP MROH9 SOD2 NDUFS3 MPP3 EZR POLR3F SNAPC3 KAT7 SLC29A1 NQO2 SRPK3 RIMS2
GAPVD1 ARHGAP28 ODAD2

Down-regulated or lower (147):
DHRS2, GRN, DNAJC2, ASGR2, ACAP1, ALPL, APOC4, ABCG1, DDX19A, CHD7, ASB4, PTGDR, DCAF6, CDC14B, BIRC2, CALM3, EPS8, ZNF787, ARRB2, AZGP1, CASP5, KBTBD2, CDO1, CTTN, PLXND1,
NFE2L2, ANK2, ACTG1, DDX27, BMP3, ADAM5, NUP133, ARHGAP11A, NRSN2, HCG4, ALDH7A1, HDAC6, PLEKHJ1, CACNB1, DPYD, ZNF148, ATP2B1, IKBKE, CPS1-IT1, C6orf62, IFT81, ACAT1, SSBP2, APOD, BCAN,
HARS1, AMIGO2, PRB1, COPS8, KLHL26, CMPK1, ARPC4, ZNF79, ZNHIT6, CRY2, ZNHIT2, KYAT3, DPT, CDC14A, ATG9A, FZD7, BRCA2, NAXD, CORT, LAMA3, DOCK6, B4GALT1, UBE2J1, ZNHIT3, IPO7,
PVRIG, IKBKB, TMEM109, ENPP1, ABCF3, BLVRA, SATB1, NTRK2, RARB, KIR3DL1, ZNF821, COPS7B, CCL5, ASH1L, RAB3GAP1, AFF1, GYS1, PCLAF, ZNF783, ARFIP2, CERS4, CPS1, DNAJC6, HADHA, FAM234B,
CALCB, COL8A1, RSRP1, CACYBP, DSCR4, EFNA5, ANXA11, HDC, MTCL1, MAPKBP1, CSTF2, WDR83OS, DNAJC4, OR10J1, DMP1, ACAT2, BSPRY, PSMD4, BECN1, ATG3, GTSE1, RBM15B, DDAH2, USP1, CORO2B,
DCPS, CLSTN1, TPD52L2, RBM6, CCDC106, LAMB4, CCND1, CREB3L1, EHMT1, ATXN10, BRD4, NPBWR2, EXTL1, FSTL3, CGREF1, ADSS2, RBPJ, NRF1, RAB27A, CPNE3, PMP22, FMO2

Gene set: CPC017 SKB 24H-ys-035 hydrochloride-10.0
